Set: GSE242290 3 V 10 GLUTATHIONE HUMAN
Species: Homo sapiens
Database: Enrichr library RummaGEO DrugPerturbations 2025
Study: GSE242290
Set type: genes differentially expressed after treatment with a drug or compound
Resource: https://rummageo.com/

Up-regulated or higher (1714):
AAGAB, AASDHPPT, ABCB7, ABHD10, ABHD13, ABHD6, ABI2, ABT1, ACAA2, ACADM, ACADSB, ACAP2, ACO1, ACOT13, ACOT9, ACOX2, ACSL1, ACSL4, ACTR2, ACTR3, ACVR2A, ACVR2B, ADAM10, ADAM9, ADCK2,
ADD3, ADH5, ADIPOR1, ADIPOR2, ADPRHL1, ADSS2, AFG1L, AFTPH, AGA, AGPAT5, AGTPBP1, AHCY, AIFM1, AIMP1, AK1, AK2, AK7, AKR1B10, ALCAM, ALDH18A1, ALDOB, ALG10B, ALG5, ALG6, ALG8,
ALKBH2, AMFR, AMN1, ANAPC13, ANAPC4, ANGPTL2, ANKEF1, ANKRD31, ANKRD49, ANO10, ANP32A, ANP32B, ANP32E, ANXA2, ANXA4, ANXA5, ANXA6, ANXA7, AP1S2, AP1S3, AP3B1, APEH, APH1A, APH1B, API5,
APLP2, ARF4, ARHGAP18, ARHGEF3, ARIH1, ARL3, ARL4A, ARL6IP5, ARL6IP6, ARL8B, ARLN, ARMC1, ARMC10, ARPC2, ARRDC3, ARSI, ARSK, ARV1, AS3MT, ASAH1, ASF1B, ASPH, ATF3, ATG4A, ATG4C,
ATG5, ATIC, ATL2, ATL3, ATOX1, ATP1A4, ATP1B1, ATP1B3, ATP5F1A, ATP5F1B, ATP5F1C, ATP5MC3, ATP5PB, ATP5PD, ATP5PO, ATP6AP2, ATP6V0E1, ATP6V1A, ATP6V1D, ATP8A1, ATRAID, ATXN10, ATXN3, B3GALT9, B3GNT2,
B4GALT1, B4GALT4, B4GAT1, BBS12, BBS2, BBS9, BCAP29, BCAP31, BCAS4, BCAT1, BCKDHB, BCL2, BCL2L12, BCL2L14, BDH2, BET1, BIVM, BKGD, BLM, BLOC1S1, BLOC1S2, BLOC1S5, BLVRA, BORA, BPGM,
BPNT1, BRIP1, BROX, BRWD1, BST2, BTF3L4, BTG3, BTN3A3, BUB1B-PAK6, BZW1, C11orf58, C18orf54, C19orf18, C1GALT1C1, C1orf74, C1QBP, C21orf91, C3orf38, C5orf15, C6orf120, C6orf47, C6orf62, C9orf72, CA14, CAAP1,
CACYBP, CADM2, CALCR, CALR, CALR3, CALU, CAMLG, CAND1, CANX, CAP1, CAPZA1, CAPZA2, CARD16, CASP8, CBFB, CBR1, CBR4, CBX3, CCDC125, CCDC25, CCDC32, CCDC33, CCDC43, CCDC47, CCDC50,
CCDC77, CCND1, CCNDBP1, CCNH, CCNT1, CCPG1, CCT2, CCT3, CCT4, CCT5, CCT6A, CCT7, CCT8, CD151, CD164, CD59, CD63, CD81, CD9, CDC123, CDC23, CDC25C, CDC37L1, CDC40, CDC42SE2,
CDC50A, CDH15, CDK1, CDK4, CDS2, CENPH, CENPS-CORT, CEP120, CEP41, CEP44, CEP57, CEP57L1, CEPT1, CERS6, CETN3, CFAP298, CFAP36, CFAP73, CFAP97, CFDP1, CHCHD2, CHCHD4, CHI3L2, CHMP2B, CHMP4B,
CHMP4C, CHMP5, CHN1, CHPT1, CHRNA5, CHST14, CHURC1, CIAO2A, CKAP4, CKS1B, CLCC1, CLCN3, CLDN12, CLIC1, CLIC4, CLSTN1, CLU, CMAS, CMC1, CMPK1, CMSS1, CMTM6, CNIH1, CNIH4, CNOT10,
CNOT8, CNPY2, CNPY4, COA3, COASY, COCH, COG5, COG6, COL8A1, COMMD6, COMMD8, COMT, COPB1, COPB2, COPG1, COPS2, COPS4, COQ5, CORO1C, COX15, COX16, COX4I1, COX5A, COX5B, COX6B1,
COX6C, COX7A2, COX7A2L, COX7B, COX7C, COX8A, COXFA4, CPNE1, CPNE3, CPNE8, CPOX, CPSF2, CPSF3, CPT1C, CPT2, CPVL, CREG1, CRIPTO3, CRNKL1, CRTAP, CRYGD, CRYZ, CRYZL1, CSNK1A1, CST9,
CSTF3, CTDSPL2, CTNNAL1, CTPS2, CTR9, CTSB, CTSC, CTSV, CTSZ, CUL4B, CUTA, CUTC, CXADR, CXCL17, CXorf65, CYB5B, CYB5R1, CYCS, CYLD, DAD1, DBI, DBNDD2, DCAF6, DCBLD1, DCBLD2,
DCHS2, DCLRE1A, DCP2, DCTN2, DCUN1D1, DDOST, DDRGK1, DDX10, DDX50, DECR1, DEGS1, DEK, DENND10, DERL1, DERL2, DESI2, DFFA, DGAT2L6, DHFR2, DHRS7, DHRS7B, DHX32, DIABLO, DIAPH2, DIAPH3,
DKK3, DLG1, DLGAP3, DMAP1, DNAAF10, DNAAF4, DNAJA2, DNAJB11, DNAJB14, DNAJB6, DNAJC1, DNAJC17, DNAJC21, DNAJC24, DNAJC3, DNAJC5, DNAJC7, DNAJC8, DNASE2, DOLK, DPH5, DPH6, DPM1, DPM3, DPY19L1,
DPY19L4, DRAM2, DSCC1, DSG2, DSTN, DTD1, DTYMK, DUS4L, DUSP19, DYNC2H1, DYNC2LI1, DYNLL2, DYRK3, EARS2, EBAG9, EBF2, EBPL, ECI2, EED, EEF1A1, EEF1B2, EEF1G, EFCAB11, EFL1, EID1,
EIF1, EIF1AX, EIF2AK3, EIF2B3, EIF2D, EIF2S2, EIF2S3, EIF3C, EIF3E, EIF3K, EIF3L, EIF3M, EIF4B, EIF4E, EIF4E2, EIF5, EIF5AL1, EIF5B, ELF2, ELMOD2, ELOVL1, ELOVL4, ELOVL5, ELOVL6, ELP4,
EMC2, EMC3, EMC7, EMP3, ENDOD1, ENOPH1, EPHA3, EPRS1, ERBB3, ERG28, ERGIC2, ERI2, ERLEC1, ERLIN2, ERMARD, ERO1A, ERP29, ERP44, ESD, ESRP1, ETFA, ETFB, ETS1, EVI5, EXD2,
EXOC4, EXOSC3, EXOSC7, EXOSC8, EXT2, EXTL2, F11R, F2RL1, FAABTP, FABP5, FAF1, FAM111B, FAM114A2, FAM117B, FAM133B, FAM162A, FAM177A1, FAM204A, FAM8A1, FANCI, FARSB, FBXL4, FBXL5, FBXO22, FBXO3,
FBXO45, FCGRT, FDPS, FDX1, FEZ2, FGD6, FGFR2, FIG4, FIP1L1, FIRRM, FIS1, FKBP2, FKBP3, FLAD1, FLVCR1, FOCAD, FPGT, FRA10AC1, FRG1, FRRS1, FSD1L, FSTL1, FUCA1, FUOM, FUT8,
FXR1, FYTTD1, G3BP1, G3BP2, GADL1, GALK1, GALK2, GALNT11, GALNT15, GALNT2, GANAB, GART, GATB, GATD3, GCA, GCFC2, GCH1, GCNT1, GCNT2, GCSH, GDAP2, GDE1, GDI2, GEMIN2, GEMIN6,
GET1, GFM2, GFPT1, GGACT, GGCT, GHITM, GID8, GINM1, GJA1, GJA4, GLB1L2, GLB1L3, GLCE, GLG1, GLO1, GLP1R, GLRX3, GLT8D1, GMCL1, GMFB, GMPR2, GMPS, GNAI3, GNB4, GNG10,
GNS, GOLM1, GOLM2, GOLPH3L, GOLT1B, GOPC, GPAT3, GPC3, GPCPD1, GPKOW, GPN3, GPR160, GPR75-ASB3, GPRASP2, GPX8, GRID1, GRIK5, GRPEL2, GRSF1, GSKIP, GSTA4, GSTO1, GSTP1, GTF2A1, GTF2E1,
GTF2E2, GTF2H2C_2, GTF2H3, GTF2H5, GTF3C3, GXYLT1, GYG2, H3-3B, HACD1, HACD3, HADHA, HADHB, HBP1, HCAR1, HDAC2, HDAC8, HDGFL2, HDGFL3, HDHD2, HDIP1, HEBP1, HELLS, HERC4, HEXB, HIGD1A,
HINT2, HINT3, HLA-E, HM13, HMG20A, HMGCL, HMGCR, HMGN1, HMGN3, HMGN4, HMGN5, HMMR, HMOX2, HMSD, HNRNPA1, HNRNPA2B1, HNRNPC, HNRNPH1, HNRNPH2, HNRNPH3, HNRNPM, HPD, HPRT1, HS2ST1, HSD17B11,
HSD17B12, HSD17B14, HSD17B4, HSD17B7, HSDL1, HSF2, HSP90AA1, HSP90B1, HSPA13, HSPA4, HSPA5, HSPD1, HTATSF1, IARS1, IARS2, IBTK, ICE2, IDH2, IDI1, IFI27L2, IFI30, IFIT1, IFITM1, IFT38, IFT81,
IFT88, IGBP1, IGFBP5, IKBKE, IL10RB, IL6ST, ILF2, IMPA2, IMPACT, IMPDH2, INPP5F, INSIG1, INSIG2, INTS14, IPO11, IPO8, IQCB1, IQGAP1, ISCA2, IST1, ISY1-RAB43, ITFG1, ITGA5, ITGB1, ITGB3BP,
ITM2B, IVNS1ABP, JAM3, JCAD, JPH4, JPT2, KARS1, KATNAL2, KBTBD3, KCNK6, KCNMB4, KCNN4, KCNS3, KCTD18, KDELR2, KDM5B, KDSR, KIF2A, KLHL12, KLHL13, KLHL2, KLHL23, KPNA1, KPNA2, KRTCAP2,
KYAT3, L2HGDH, LAMA2, LAMTOR4, LAMTOR5, LANCL1, LAP3, LAPTM4A, LAPTM4B, LARP1B, LARP4, LAS1L, LDAF1, LDAH, LDHA, LDHB, LDHD, LDLR, LEPROT, LEPROTL1, LGALS3, LGALSL, LGR4, LIAS, LIMA1,
LIN28B, LMAN1, LMAN2, LMAN2L, LMBRD1, LMO7, LNPK, LOXL4, LPGAT1, LRIG3, LRPPRC, LRRC2, LRRC20, LRRC42, LRRC49, LRRC8D, LRRC8E, LTA4H, LTAP1, LTN1, LYN, LYPD6, LYPLA1, LYPLAL1, LYRM7,
LYSMD3, LZTFL1, LZTS1, M6PR, MACIR, MAD2L1, MAGED2, MAGOHB, MAGT1, MALSU1, MAN2A1, MANBA, MAP1LC3B, MAP2K1, MAP2K6, MAP3K21, MAPK14, MAPK4, MARCHF5, MASTL, MAT2B, MATN3, MATR3, MB21D2, MBTPS1,
MCFD2, MCTS1, MDH1, MED18, MED28, MED31, MED4, MESD, METAP1, METAP2, METTL15, METTL21A, METTL9, MFAP1, MFAP3, MFGE8, MFSD1, MFSD8, MGAT4A, MGST1, MGST3, MIB1, MICOS10, MIGA1, MINDY3,
MIPEP, MIS12, MITD1, MKKS, MKRN1, MLEC, MLH1, MLLT11, MMUT, MOB1A, MOCS2, MOGAT2, MORC4, MORF4L1, MORF4L2, MOSPD2, MPC2, MPG, MPHOSPH8, MPZL1, MRE11, MRFAP1, MRPL17, MRPL30, MRPL32,
MRPL33, MRPL39, MRPL40, MRPL44, MRPS14, MRPS17, MRPS18B, MRPS22, MRPS27, MRPS31, MRPS33, MRPS35, MRPS9, MSANTD4, MSH2, MSMO1, MSRB1, MTA3, MTARC1, MTCH2, MTERF1, MTF2, MTHFD1, MTIF2, MTMR11,
MTPAP, MTR, MTRES1, MTX2, MUSK, MXRA7, MYCBP2, MYEOV, MYL12A, MYL12B, MYMX, MYO6, MZT1, NAA38, NAA50, NAB1, NACA, NAGA, NAMPT, NAP1L1, NAP1L2, NARS1, NAT8, NBR1, NCAPG,
NCK1, NCMAP, NCOA4, NDC1, NDFIP1, NDFIP2, NDUFA10, NDUFA13, NDUFA5, NDUFA6, NDUFA8, NDUFAF1, NDUFAF8, NDUFB5, NDUFC1, NDUFS4, NDUFV2, NECAP2, NECTIN3, NEDD1, NEK2, NF2, NFE2L3, NGLY1, NHLRC3,
NIPSNAP1, NIPSNAP2, NIPSNAP3A, NKIRAS1, NME3, NMNAT1, NMU, NOA1, NOL10, NOLC1, NOMO1, NOMO2, NPC2, NPEPPS, NPM1, NPTN, NRAS, NRBF2, NRDC, NRIP1, NSMCE3, NT5DC1, NTAQ1, NTMT1, NUB1,
NUCB2, NUCKS1, NUDCD1, NUDCD2, NUDT12, NUDT18, NUDT19, NUDT2, NUF2, NUP107, NUP133, NUP37, NUS1, OARD1, OAT, OCIAD1, OCIAD2, OCLN, OGA, OGFRL1, OLA1, OLIG2, OMA1, ORAI3, ORC5,
ORMDL1, ORMDL2, OSBP, OST4, OSTC, OSTM1, P4HA1, P4HA2, P4HB, PA2G4, PACC1, PACRGL, PAFAH1B2, PAFAH2, PAIP2, PALS1, PAQR3, PAQR7, PAQR8, PARL, PARN, PARPBP, PAWR, PBDC1, PBK,
PCCB, PCDHAC2, PCDHB11, PCLAF, PCMT1, PCNP, PCOLCE2, PCYOX1, PDAP1, PDCD4, PDCD6, PDGFRL, PDHA1, PDIA3, PDIA5, PDIA6, PEBP1, PECR, PERP, PEX11B, PEX13, PEX2, PEX7, PFDN5, PFKFB2,
PFKM, PFN2, PGAM4, PGGT1B, PGK1, PGM2, PGM3, PGRMC1, PGRMC2, PHF20, PHF6, PHKB, PHTF1, PHTF2, PHYH, PI4K2B, PICALM, PIGC, PIGF, PIGK, PIGL, PIGN, PIGP, PIGU, PIGV,
PIGX, PIK3C3, PINX1, PITRM1, PJA2, PKIA, PKIG, PKM, PKN1, PLA2G1B, PLA2G4A, PLGRKT, PLIN4, PLOD2, PLS1, PMS1, PNMA8A, PNPT1, POC1A, POC1B, POGLUT2, POLE2, POLR1A, POLR1B, POLR1D,
POLR1F, POLR1H, POLR2B, POLR2D, POLR2G, POLR2H, POLR3G, POLR3GL, POMK, POT1, PPA1, PPCS, PPIAL4G, PPIB, PPIC, PPIL4, PPL, PPM1A, PPM1B, PPP1CB, PPP1R2, PPP2R2A, PPP2R5A, PPP2R5C, PPP3CA,
PPP3CB, PPP3R1, PPP4R4, PPT1, PRCP, PRDM4, PRDM6, PRDX3, PRDX4, PRDX5, PRELID2, PRELID3B, PREPL, PRIM1, PRIMPOL, PRKCQ, PRMT5, PRMT6, PRNP, PROCR, PROS1, PRPF18, PRPF40A, PRPSAP2, PRRC1,
PSEN1, PSENEN, PSMA1, PSMA3, PSMB1, PSMB4, PSMD10, PSMD12, PSMD13, PSMD6, PSMD7, PSMD9, PSMG1, PSMG2, PSTPIP2, PTCD2, PTCD3, PTER, PTGES3, PTGR2, PTH1R, PTPRB, PTTG1IP, PUDP, PUS3,
PUS7L, PWP1, PXMP2, PXMP4, PYDC1, QARS1, R3HCC1L, RAB10, RAB11A, RAB13, RAB18, RAB23, RAB27A, RAB28, RAB29, RAB2A, RAB8B, RABEPK, RABGAP1L, RACGAP1, RACK1, RAD21, RAD51, RAD51C, RALA,
RALGPS2, RAP1A, RAP1B, RAP1GDS1, RAP2A, RAP2B, RAP2C, RARS2, RASA3, RASSF3, RBBP4, RBFA, RBM11, RBM4, RBX1, RCBTB1, RCN1, RCN3, RCOR2, RDH11, RDH14, RDX, RECQL, REEP3, REEP5,
RELL1, RER1, RETREG3, RFC4, RFLNB, RFT1, RFXAP, RHOC, RHOD, RILPL2, RIMKLB, RIOK2, RMDN1, RMI2, RMND1, RMND5A, RNASEH2A, RNASEH2B, RNASEL, RNASET2, RNF113A, RNF13, RNF130, RNF135, RNF139,
RNF141, RNF145, RNF168, RNF170, RNF181, RNF8, RNFT1, RNGTT, RO60, RORA, RPA3, RPE, RPIA, RPL10A, RPL13A, RPL15, RPL17-C18orf32, RPL22, RPL23A, RPL26, RPL27A, RPL3, RPL36AL, RPL39, RPL41,
RPL5, RPL7, RPL7A, RPL7L1, RPLP0, RPN1, RPN2, RPRD1A, RPS10, RPS19, RPS19BP1, RPS24, RPS26, RPS3A, RPS4X, RPS6, RPS6KA6, RPS6KB1, RPS6KC1, RPS8, RPS9, RPSA, RRAGA, RRAGD, RRBP1,
RRM2B, RRP36, RSL1D1, RSPRY1, RSRC1, RTF2, RTN3, RTN4, RTN4IP1, RWDD2B, RWDD3, RYK, SAAL1, SACM1L, SAFB, SAMM50, SAR1A, SAR1B, SARAF, SC5D, SCCPDH, SCD, SCGB1D1, SCOC, SCPEP1,
SCRN3, SDC4, SDHA, SDHAF4, SDHC, SDSL, SEC11A, SEC11C, SEC22A, SEC23B, SEC61G, SEC62, SEC63, SELENOF, SELENOM, SELENOS, SELENOW, SEM1, SENP5, SEPSECS, SEPTIN10, SEPTIN11, SEPTIN2, SEPTIN7, SERAC1,
SERGEF, SERINC1, SERINC3, SERP1, SERPINB10, SERPINB9, SERPINF1, SET, SETD3, SF3B6, SFT2D1, SFT2D2, SFTPA2, SFXN4, SGPP1, SGTB, SH3BGRL, SH3D19, SHISA3, SHLD2, SHOC2, SIAE, SIL1, SINHCAF, SIRAL1,
SKIL, SLC11A2, SLC16A1, SLC16A14, SLC16A9, SLC17A5, SLC18B1, SLC25A2, SLC25A21, SLC25A3, SLC25A30, SLC25A46, SLC25A5, SLC27A2, SLC2A4, SLC30A5, SLC30A7, SLC30A9, SLC33A1, SLC35A1, SLC35B2, SLC35F5, SLC35G2, SLC36A4, SLC37A3,
SLC38A2, SLC38A6, SLC39A1, SLC39A10, SLC39A11, SLC39A7, SLC39A8, SLC39A9, SLC40A1, SLC49A4, SLC66A3, SLC71A1, SLC71A2, SLC7A8, SLC9A4, SLC9D1, SLFN11, SLITRK5, SLK, SLX4IP, SMARCA1, SMARCA5, SMG8, SMIM11, SMIM14,
SMIM30, SMNDC1, SMU1, SMYD3, SNCA, SND1, SNRNP40, SNRPE, SNRPF, SNX10, SNX14, SNX2, SNX25, SNX3, SNX6, SOAT1, SOD1, SPAG16, SPARC, SPATA31H1, SPATA6, SPATA7, SPCS1, SPCS2, SPCS3,
SPG21, SPINT2, SPPL3, SPTLC1, SPTSSA, SQLE, SRBD1, SREK1IP1, SRFBP1, SRP54, SRP72, SRP9, SRPK1, SRPRB, SRSF1, SSB, SSR1, SSR2, SSR3, SSR4, ST13, ST6GAL1, STAP2, STARD3NL, STEAP4,
STIP1, STK17B, STOM, STOML2, STRBP, STRN3, STT3A, STT3B, STX6, STX7, STXBP2, STYXL1, SUB1, SUCLA2, SUCLG1, SUCLG2, SUDS3, SUMF2, SUMO1, SURF1, SURF4, SVOPL, SYCP2, SYPL1, TACC2,
TAF1A, TAF7, TAGLN2, TASP1, TBC1D15, TBC1D31, TBC1D7, TBCA, TBL1XR1, TBL2, TCEAL4, TCEAL6, TCN2, TCP1, TCTN3, TDP2, TDRD7, TDRKH, TEFM, TERF1, TES, TEX264, TFB1M, THAP12, THNSL1,
THOC3, THUMPD2, TIA1, TIFA, TIGD2, TIMM21, TIMMDC1, TLCD4, TM2D1, TM2D2, TM7SF3, TM9SF2, TM9SF3, TMA16, TMA7, TMBIM1, TMBIM6, TMCO1, TMED10, TMED2, TMED3, TMED4, TMED5, TMED7, TMED8,
TMEM101, TMEM106B, TMEM123, TMEM128, TMEM135, TMEM144, TMEM14A, TMEM165, TMEM167A, TMEM169, TMEM170B, TMEM183A, TMEM185A, TMEM205, TMEM209, TMEM237, TMEM256, TMEM258, TMEM263, TMEM33, TMEM35A, TMEM35B, TMEM38B, TMEM41B, TMEM47,
TMEM59, TMEM60, TMEM64, TMEM65, TMEM68, TMEM87B, TMEM9, TMEM9B, TMOD3, TMPO, TMTC3, TMX1, TMX2, TMX3, TNFAIP8, TNNI3, TOMM20, TOMM7, TOP2B, TOR1AIP2, TOR3A, TPD52L1, TPD52L2, TPI1, TPM4,
TPT1, TRAM1, TRAPPC3, TRAPPC4, TRMT10A, TRMT10C, TRMT1L, TRNT1, TRPC1, TRPC4, TRUB1, TSEN15, TSG101, TSLIG1, TSNAX, TSPAN13, TSPAN3, TSPAN5, TSPAN7, TTC33, TTC39A, TTC4, TTI2, TUFM, TUSC3,
TVP23B, TWSG1, TXLNG, TXN2, TXNDC12, TXNDC15, TXNDC16, TXNDC9, TYW2, UAP1, UBA6, UBAC2, UBC, UBE2A, UBE2E3, UBE2K, UBE2N, UBE2W, UBLCP1, UBQLN1, UBTD2, UBXN1, UBXN4, UCHL5, UFL1,
UGCG, UGDH, UGGT2, UMAD1, UQCRC2, UQCRFS1, UQCRH, USO1, USP33, USP39, USP48, UTP6, VAMP3, VAMP4, VAMP7, VAPB, VASH2, VCF1, VDAC1, VDAC2, VEZT, VKORC1L1, VMP1, VOPP1, VPS26A,
VPS29, VPS33A, VPS35, VRK1, WASHC5, WBP1L, WDHD1, WDR26, WDR41, WDR70, WDR75, WDR89, WLS, XK, XPO1, XRCC4, XRCC5, XRCC6, XRN2, YIPF1, YME1L1, YPEL5, YTHDC1, YWHAB, YWHAE,
YWHAZ, ZBTB8A, ZCCHC10, ZCCHC17, ZCCHC4, ZCCHC7, ZCCHC9, ZDHHC13, ZDHHC20, ZDHHC24, ZDHHC4, ZDHHC6, ZFAND1, ZFAND6, ZFP90, ZKSCAN3, ZMAT2, ZMPSTE24, ZMYM1, ZNF212, ZNF222, ZNF277, ZNF32, ZNF322, ZNF326,
ZNF410, ZNF451, ZNF483, ZNF484, ZNF564, ZNF670, ZNF706, ZNF772, ZNF780A, ZNG1B, ZSCAN32, ZUP1, ZW10, ZWILCH

Down-regulated or lower (1207):
AAK1 ABCC5 ABCC8 ABCF2 ABO ABR ABTB2 ABTB3 ACAP3 ACE ACIN1 ACOD1 ACTG2 ADAM8 ADAMTS15 ADAR ADAT3 ADCY6 ADD2 ADM5 ADRA2C ADRM1 AGAP1 AGAP3 AGAP9
AJM1 AKAP17A AKAP8L ALDH1A2 AMBP AMER1 AMH AMN ANAPC2 ANKFY1 ANKLE1 ANKMY1 ANKRD11 ANKRD13D ANKRD52 ANKRD9 ANKS1A AOC2 AP3B2 AP3D1 AP5B1 AP5S1 AP5Z1 ARC ARFIP2
ARHGAP1 ARHGAP29 ARHGAP32 ARHGAP35 ARHGAP36 ARHGAP39 ARHGEF1 ARHGEF11 ARHGEF17 ARHGEF4 ARID1A ARID1B ARL17B ARMC5 ARTN ARVCF ASAP1 ASH1L ASPSCR1 ASTN1 ATAT1 ATF7 ATG16L2 ATG2A ATG4B
ATG4D ATN1 ATP2A1 ATXN2L ATXN7 ATXN7L1 ATXN7L2 B4GALNT4 B4GALT3 BARX1 BAZ2A BCAR1 BCL9 BCOR BEGAIN BEND6 BEND7 BICDL1 BICRAL BMP1 BMP2 BOLA2B BORCS8 BPTF BRAT1
BRD1 BRD10 BRD3OS BRD8 BRF1 BRINP3 BRPF3 BSN BTAF1 BTBD6 BTNL9 C10orf143 C1orf216 C1orf53 C20orf204 C22orf15 C22orf23 C2CD2L C2CD3 C6orf136 C6orf141 CABLES2 CACNA1H CACNB1 CACTIN
CADM3 CAMK2G CAPN14 CAPN15 CAPN3 CARMIL2 CARMIL3 CASC3 CASKIN2 CASQ1 CATSPERQ CBARP CBLN2 CCDC102A CCDC107 CCDC142 CCDC144A CCDC157 CCDC188 CCDC57 CCDC85C CCDC88C CCDC92 CCDC97 CCNF
CCNL1 CD101 CD320 CDC25B CDCA3 CDHR1 CDK10 CDK13 CDK2 CDK3 CDKN1B CDT1 CEACAM19 CEL CELSR3 CENPE CENPT CENPX CEP104 CEP152 CEP295 CES3 CFAP410 CFAP44 CFLAR
CHD8 CHERP CHKB CHPF2 CHRAC1 CHRM1 CHST3 CHST8 CHTF18 CHTOP CIAO3 CIC CILP2 CIZ1 CKMT1A CLASP1 CLASRP CLCN1 CLCN6 CLCN7 CLEC16A CLEC18B CLEC2L CLIP1 CLMP
CLUH CNKSR2 CNOT1 CNOT3 COL11A2 COL21A1 COL27A1 COL7A1 COLEC11 CORO6 CPNE7 CPSF1 CPSF7 CRAMP1 CREBBP CRHBP CRTC1 CRTC3 CSF1 CSK CSNK1D CTBP1 CTCF CTDNEP1 CTDSP1
CTU1 CUEDC1 CWC25 CXCR4 CYP27B1 CYP2E1 CYTH2 DAB2IP DAGLA DAPK1 DCAF1 DCAF15 DCP1A DCPS DDX11 DDX41 DDX43 DDX60 DECR2 DENND3 DENND4B DENND5A DEPDC5 DGCR2 DGKD
DGKQ DGKZ DHDDS DHX34 DIDO1 DIPK1B DLG5 DLGAP4 DMPK DMWD DNAJB12 DNAJC11 DNASE1 DNASE1L1 DNMT1 DOK3 DOP1B DOT1L DPEP2 DPEP3 DPF1 DPP7 DPP9 DPYSL4 DRG2
DSCAM DTX3L DUS1L DUSP28 DUSP4 DUSP7 DUSP9 DVL1 DVL3 DXO DZANK1 DZIP1L E2F1 E2F2 E2F4 E2F7 EDC3 EDC4 EEIG1 EFR3B EGLN2 EHD3 EHMT2 EIF4ENIF1 ELL
ELMO3 ELOB ELOF1 EMC10 EME2 EMX1 EN1 ENDOV ENG ENPP2 EP300 EP400 EPB41 EPC1 EPC2 EPHB6 EPPK1 ERBB2 ERC1 ERV3-1 ESPL1 ESS2 EVX1 EWSR1 F7
F8A1 FAAP100 FAM111A FAM120A FAM13B FAM13C FAM168A FAM174C FAM180B FAM193A FAM193B FAM219B FAM222A FAM222B FAM47C FAM89B FAN1 FARSA FASN FASTK FAT3 FBRSL1 FBXL14 FBXL18 FBXL6
FBXO41 FBXW5 FEM1C FERMT3 FEZF1 FHIP1B FIBCD1 FIZ1 FLNA FLNC FMC1-LUC7L2 FNBP4 FOLH1 FOSL1 FOXD4 FOXD4L1 FOXJ2 FOXK1 FOXM1 FPGS FRMD4B FZR1 GAK GARRE1 GAS2L1
GATA2 GATA4 GATD1 GBA2 GCN1 GFI1B GGA1 GIGYF1 GLI2 GMEB2 GNB3 GNL3L GNRH2 GOLGA2 GOLGA7B GOLGA8H GON4L GOSR1 GP1BB GPATCH1 GPR3 GPRIN1 GPS1 GRAMD1B GRIN3B
GRIPAP1 GRK6 GRM8 GSE1 GTF2IRD1 GTF2IRD2B GTF3C1 GTPBP1 GTSE1 GUCY1A2 GVQW3 HAP1 HAUS5 HCFC1 HCN3 HDAC10 HDAC4 HDAC7 HECTD4 HELZ HELZ2 HERC2 HEXD HGH1 HGS
HIGD2A HINFP HIPK1 HIPK2 HIRA HIVEP1 HJURP HMGXB3 HOXA6 HOXC11 HOXD3 HOXD4 HP1BP3 HPCA HPS1 HROB HSF1 HSPBP1 HUNK IDH3G IDUA IFT22 IGHMBP2 IL11RA IL12RB2
IL17RE IL18BP IL3RA INA INCENP INF2 INHBB INO80 INPP5E INPPL1 INTS1 INTS11 INTS15 IPO13 IPO4 IQCE IQGAP3 IQSEC1 IRF9 IRX4 IRX5 ITFG2 ITGB1BP2 ITM2C ITPK1
ITPKA ITPR3 JMJD8 JRK JSRP1 KANK2 KANSL3 KAT2A KAT6B KATNIP KCNAB3 KCNC1 KCNH8 KCTD1 KCTD15 KDM2A KDM3B KDM4B KDM5C KHSRP KIF13A KIF18B KIF22 KIF26A KIF3A
KIF7 KLC3 KLHL17 KLHL21 KMT2B KMT2D KPTN KRABD3 L3MBTL2 LAMA4 LAMC3 LARP1 LCAT LIME1 LMO1 LOC102724560 LOC107987479 LRATD1 LRCH3 LRCH4 LRFN4 LRP3 LRRC14 LRRC45 LRRN4CL
LRSAM1 LRWD1 LSM14B LTB4R LTB4R2 LY6G5B LZTR1 LZTS2 MAD2L2 MADD MAGI1 MAMDC4 MAML1 MAN2A2 MAP1S MAP2K7 MAP3K11 MAP3K3 MAP3K9 MAPK7 MAPK8IP2 MAPK8IP3 MAPKBP1 MARK3 MAST2
MATCAP1 MAU2 MAZ MBD4 MC1R MCF2 MCF2L MCIDAS MCM5 MCRIP2 MED12 MED22 MED24 MED26 MED8 MEGF6 MEPCE METTL22 METTL26 MEX3A MFAP4 MFN2 MFSD12 MGLL MIB2
MICAL3 MICALL1 MICALL2 MID2 MIDEAS MIGA2 MIIP MKI67 MKX MLF2 MLLT1 MLLT10 MLLT6 MLST8 MLXIP MMP23B MOV10 MPV17L2 MRI1 MRM1 MRNIP MROH1 MROH6 MRPL38 MRPS24
MRPS25 MRTFB MSL1 MSL2 MSL3 MTA1 MTCL2 MTCL3 MTFR1L MTG2 MTMR1 MTOR MTSS2 MUS81 MVB12B MYCN MYCT1 MYH7B MYO1E MYO9B MZB1 MZF1 NAA60 NBEAL2 NBPF1
NBPF11 NBPF26 NBPF8 NCAPD2 NCBP3 NCDN NCKAP5L NCOA1 NCOA2 NCOA5 NCOA6 NCOR1 NCOR2 NCR3LG1 NDOR1 NDST1 NECAB2 NELFCD NEURL4 NFKBID NFRKB NFYC NISCH NKAIN1 NLRC5
NOL12 NOL9 NOTCH1 NPEPL1 NPIPB7 NPRL2 NPRL3 NPW NR2F6 NR4A1 NRG1 NRIP2 NSD2 NUDT13 NUDT14 NUDT17 NUDT4B NUMA1 NUMBL NUP188 NUP214 NUP62 NUP85 OAS2 OAS3
OGT OPA3 OSBPL7 OSCP1 OSGIN1 OTUD3 PACS2 PAK4 PARP12 PARP6 PATL1 PAX6 PAX8 PAXIP1 PCBP1 PCBP3 PCDHA1 PCF11 PCGF3 PCNT PCNX3 PDP2 PDPK1 PEAK1 PER1
PFKL PGAP3 PGBD2 PHACTR4 PHETA1 PHF2 PHKG2 PHRF1 PI4KA PI4KB PIAS4 PICK1 PIDD1 PIEZO1 PIF1 PILRB PIM2 PIP4K2B PIP4P1 PITPNM2 PITX1 PKD1 PKMYT1 PKP4 PLA2G12B
PLAGL2 PLCB4 PLCD3 PLCG1 PLEKHG2 PLEKHG3 PLEKHG4B PLEKHG5 PLEKHM3 PLK1 PLK3 PLOD3 PLXNA1 PLXNA3 PLXNB1 PML PMS2 PNMA6A PNPLA7 POGK POGZ POLD1 POLE POLM POLN
POLR1A POLR2J POLR2L POM121 POM121C POMT2 POU2F3 PPAN-P2RY11 PPIL2 PPIP5K1 PPM1F PPP1R12B PPP1R12C PPP1R16A PPP1R37 PPP6R1 PPRC1 PRDM15 PRELID3A PRMT2IP PROC PRODH PROK2 PROSER3 PRPF19
PRPF8 PRR12 PRR22 PRR5 PRRC2A PRRC2B PRSS53 PSMB8 PSMF1 PTGES2 PTPN14 PTPN3 PTPN5 PTPRCAP PTPRS PTRHD1 PUM1 PWWP2B QRICH1 QRICH2 QTGAL QTRT1 RAB40C RAB43 RALGDS
RAPGEF1 RAPGEF2 RAPGEFL1 RARA RASGEF1C RASL10B RASSF7 RAVER1 RAX RBCK1 RBM10 RBM14-RBM4 RBM15B RBM22 RBM33 RBM38 RBM42 RBP4 RCE1 REC8 RECQL4 RELT REPIN1 RERE REXO1
RFLNA RFNG RFX7 RGS12 RGS19 RHBDL1 RHOJ RHOT2 RHOU RING1 RMND5B RNF123 RNF166 RNF169 RNF19B RNF207 RNF216 RNF40 RNPEPL1 RPP21 RPTOR RPUSD1 RSKR RTL8B RUBCN
SACK1E SALL1 SAP130 SAPCD2 SARS2 SBF1 SBNO2 SCAF1 SCAF8 SCAMP4 SCARF2 SCMH1 SCML2 SCN8A SCRIB SCRT1 SCYL1 SDC3 SDR39U1 SEC14L3 SEC16A SELENOO SETD1A SETD1B SETDB1
SEZ6 SF1 SF3A1 SFSWAP SFXN5 SGF29 SGSM2 SGSM3 SGTA SH3PXD2B SHANK3 SHB SHISA8 SIK3 SIN3B SIPA1L3 SIX2 SKOR2 SLC12A4 SLC12A7 SLC16A7 SLC22A23 SLC25A22 SLC25A28 SLC25A37
SLC25A51 SLC26A11 SLC2A11 SLC38A7 SLC41A1 SLC43A3 SLC49A3 SLC4A3 SLC5A2 SLC6A4 SLC6A8 SLC8B1 SLC9A1 SLC9A5 SLF2 SMAD6 SMAD7 SMARCA4 SMARCD3 SMCR8 SMG6 SMG7 SMOX SMPD4 SNAP25
SNAPC4 SNRNP200 SNX15 SNX21 SOS1 SP2 SP5 SPATA33 SPDYE16 SPHK2 SPIN3 SPIRE2 SPNS2 SPOUT1 SPPL2B SPRED3 SPSB1 SPSB3 SPTAN1 SRCAP SRD5A1 SRF SRMS SRPK3 SRRM2
SRRM5 SRSF2 SSH1 ST3GAL2 ST8SIA5 STAG3 STAU1 STK11 STK11IP STK36 STK40 STMN3 STX1A SUGP1 SUGP2 SULT1A1 SUN2 SUPT5H SUPT6H SUV39H1 SYMPK SYNJ1 SYT7 SZRD1 SZT2
TAB2 TAF1 TAF1C TAF3 TAF4 TAF6L TAF8 TAOK2 TAPBP TBC1D20 TBL1X TBL3 TBR1 TBX1 TBX2 TCEAL8 TCF19 TCF7L1 TCHP TCOF1 TEDC2 TELO2 TENT4A TENT5A TEP1
TEPSIN TERT TESK1 TET3 TEX2 TFE3 TGFB1I1 TGM1 TH THAP4 THOC6 THOP1 TIGD5 TJAP1 TLN1 TLX3 TMCC2 TMEM11 TMEM120B TMEM132A TMEM140 TMEM151A TMEM222 TMEM250 TMEM259
TMEM271 TMEM63A TMEM80 TMEM86B TNFRSF21 TNFRSF25 TNPO2 TNRC18 TNRC6A TOLLIP TONSL TOP3A TOP3B TP53 TP53BP2 TP73 TPGS1 TPRN TRAF3 TRAF4 TRAF7 TRAM2 TRAPPC10 TRAPPC12 TRAPPC14
TREX2 TRIM11 TRIM22 TRIM28 TRIM52 TRIM54 TRIM58 TRIM6-TRIM34 TRIM73 TRIO TRMT2A TRMT61A TRMU TROAP TRRAP TSC1 TSC2 TSKU TTC31 TTLL11 TTLL12 TTLL3 TUBGCP2 TUBGCP6 TUT4
TWIST2 TYK2 U2AF1L4 UAP1L1 UBAP2 UBE2D4 UBE2M UBE2O UBR4 UBXN11 UCKL1 UHRF1 ULK3 UNC119 UNC13B UNC5A UNC5B UNK UNKL UQCR10 USP19 USP36 USP42 USP49 USP54
UVSSA VAMP1 VASN VEGFA VEGFB VPS11 VPS37B VPS51 VPS53 VSIG2 WDR5 WDR6 WDR62 WDR81 WDR90 WDR97 WIF1 WIPI2 WIZ WNK1 WRAP73 WWP2 XAB2 XRCC2 ZBED3
ZBED4 ZBED6 ZBTB17 ZBTB3 ZBTB39 ZBTB40 ZBTB47 ZC3H12A ZC3H3 ZC3H4 ZC3H7B ZCCHC14 ZDHHC11 ZER1 ZFP36L2 ZFP64 ZFPM1 ZFTA ZFTRAF1 ZGLP1 ZHX2 ZIC1 ZMYM3 ZMYND19 ZNF117
ZNF142 ZNF205 ZNF213 ZNF219 ZNF275 ZNF276 ZNF282 ZNF316 ZNF317 ZNF319 ZNF329 ZNF335 ZNF354B ZNF384 ZNF414 ZNF417 ZNF445 ZNF462 ZNF48 ZNF512B ZNF513 ZNF526 ZNF530 ZNF568 ZNF574
ZNF587 ZNF592 ZNF593 ZNF598 ZNF609 ZNF618 ZNF623 ZNF628 ZNF629 ZNF646 ZNF653 ZNF667 ZNF668 ZNF687 ZNF692 ZNF696 ZNF704 ZNF713 ZNF738 ZNF768 ZNF771 ZNF777 ZNF827 ZNF839 ZNF865
ZNFX1 ZNRF1 ZSCAN18 ZSCAN22 ZSWIM8 ZYX ZZEF1
